Organism: Homo sapiens
Source: Enrichr library RNAseq Automatic GEO Signatures Human
Set type: genes differentially expressed between conditions of a GEO RNA-seq study

Up-regulated or higher (250):
AMZ2, LARGE1, MAP4K3, SPPL2B, LSS, C12orf42, KLHL6, CD55, RP5-1187M17.10, ZFP36L2, TGIF1, SESN3, ABTB1, BTG1, WDR19, MICAL1, CALCOCO1, MGAT1, QPCTL, LRRC37A15P, ICOSLG, AC069063.2, TSPAN14, ACSS1, HDAC5,
UBC, NUAK2, ROR1, RP11-712B9.6, RGS2, SLC6A16, PRDM2, CLCN7, RP4-597J3.1, CHPT1, EPB41, UBE2B, KDM7A, PHACTR1, KDM3A, REV3L, SPOCK2, ZFYVE16, MTMR6, RBM38, CD244, CCNG2, CYSTM1, CTDSP2, UAP1L1,
TSC1, ZBTB25, PSEN1, SIPA1L1, MECP2, NFATC1, STARD9, BRI3, MXI1, PNPLA2, RHOQ, OTUD1, SFXN3, CASP10, ZSWIM6, PAQR8, CACFD1, JUND, ABCC5, MBNL2, ARRDC2, ZBTB1, DUSP3, PRCD, ZNF703,
METRNL, LAMP1, ATOX1, CSF1, ISCU, PIK3IP1, PLEKHA2, GNG7, SCAPER, SLK, NRBP2, LACTB, KDM4B, MNT, DUSP16, YPEL3, LAPTM4A, SKI, CHST11, HEXA, OSER1, FCMR, OBSCN, KLHL24, TTC3,
HSDL1, ANKRD37, SLC2A3, CEP68, KLHL36, LAPTM5, SLC26A11, CFDP1, TMEM140, ABCG1, LY9, YPEL1, UNKL, SLC20A1, DUSP10, TAMALIN, ACP5, SMIM29, CXCR4, OPTN, JMY, PECAM1, DUSP1, PNRC1, KLF3,
SERINC1, PGM2L1, N4BP3, IRS2, SGSH, PER1, NR4A2, MANBA, OR7A5, RIPOR1, PDE4B, PGAP1, FOSL2, PACS1, GFOD1, FAM117A, SPTBN1, BCAS3, MTURN, BNIP3L, PIK3C2G, GNA13, ESR2, TBC1D15, PLEKHA1,
MOB2, LHFPL2, SIRPA, TCP11L2, CREBRF, TMEM63A, RASGEF1B, SGSM2, NDRG1, SETDB2, PIK3CA, NPC2, CYTIP, HBP1, P2RX4, YPEL5, FBXL20, NUP210, AMDHD2, SLC49A4, AGO4, CEMIP2, GGA2, WSB1, KBTBD2,
RENBP, ERBIN, IL24, PLEKHG1, GPR183, RPL3P6, WHRN, IRF2BP2, RP11-10L12.2, RP11-43D4.2, ASAH1, KCNC4, CERS4, NEMP1, PNPLA7, USP32, NONOP2, EEIG1, P2RY10, TPP1, HYPK, TMEM38B, ELF2, NR4A3, PDXK,
PRKCE, MARCHF8, ABHD15, TPCN2, ZBTB34, CNNM2, MRNIP, INPP5A, SBF2, SUN2, SNX30, TPRG1L, ZBTB10, PBXIP1, CHST15, SNX9, ING1, MAGED2, ZEB1, RB1CC1, FRAT1, HGSNAT, NR3C1, JOSD1, GPAT4,
PRDM4, CASTOR3P, BACH1, TNFRSF14, SARAF, SH3PXD2A, PPM1A, MEGF6, SNN, PPP1R3E, FZD5, TCF7, MARF1, ZHX2, FNIP1, SDCBP, KRT8P46, DPEP2, KLHL21, TNRC6C, BICDL1, FLCN, CBX7, ERO1B, SYNE2

Down-regulated or lower (250):
APRT, TUBG1, ATIC, SLC25A5, ACTG1, ARPC2, ABCF2, WDR43, ACTB, SSB, XRCC5, ATP5F1A, HSPE1, CIAPIN1, LTA, YBX1, XRCC6, MRPS15, PABPC1, HSP90AA1, SNTB1, VARS1, BCAR3, LCP1, YWHAG,
CTPS1, EWSR1, IPO4, COX6A1, POU2F2, IDH3A, LRRC41, DUS1L, SSRP1, EIF4H, RPL23, KARS1, SCFD2, PDCD11, NIBAN3, FKBP1A, PHB1, PGK1, YWHAE, ARMC6, NAPSB, GMDS, C1QBP, RBM3, PGAM1,
IMPDH2, PSMB2, TBL1XR1, CCT2, MYBBP1A, CAPZB, NME1, HNRNPA1, HNF1B, VRK2, BTF3, PA2G4, PSMC4, WDR46, MBNL1, TSR1, HTT, CCT3, PALM2AKAP2, DHX37, B4GALT5, TCP1, SRM, EIF4G1, GOT2,
SMS, WDR77, CPSF3, NOP2, SF3B3, USP5, NOP56, PSMA1, ELOVL1, CSE1L, HNRNPAB, PRPF19, ETF1, RUVBL1, PKN3, B3GNT2, NUCLEOLIN, PRMT1, ALYREF, UTP20, MIF, XPO5, PABPC4, ITGAL, DDB1,
RAN, NHP2, PSMC2, TOMM6, NOP16, GARS1, GNL3, TUBA1B, SERBP1, IPO5, CCT8, MRTO4, TOP1, ATP5MF, RUVBL2, PPIL1, NAA15, ENO1, ATP5MC1, NAT10, ODC1, PKM, SEPHS2, SLC43A2, SND1,
SRSF1, APEX1, PPP4C, PPA1, GART, PSMA7, FABP5, LDHB, FUBP1, PSMA6, MRPL20, PNPO, PDIA6, ILF2, RRP12, PRKDC, EIF5A, MDH2, PSMD14, HSPD1, DPH2, UQCRQ, SNRPG, ADISSP, TOMM22,
ACO2, TMPRSS6, RANBP1, CAP1, FH, PSMB3, PTEN, VMP1, CFL1, CCT5, DPP3, LDHA, PAICS, SET, CHIT1, PSMB4, ARPC4, HSPBP1, CTU2, PARP1, PPIH, CCT7, MRPL24, HNRNPK, RPL6,
API5, ANKRD33B, FBL, CAPRIN1, YWHAQ, ETS1, MRPS18B, TPI1, BYSL, BATF, RPL7A, PRMT5, ATP5MC3, INTS13, BASP1, HSP90AB1, ASCC3, PDAP1, BOP1, PSME3, LSM12, SLC25A3, TRAP1, RPL5, AK2,
P2RX5, POLDIP2, ATP5F1B, RIOK1, PFN1, SLC25A39, GRHPR, ATP5PB, HDAC9, DKC1, NOL6, TUBA1C, ALDOA, CHCHD2, TMEM131L, TUBB, CEP164, CCT6A, E2F4, CLINT1, EBNA1BP2, SNRPE, BMF, CCT4, RPLP0,
DIAPH1, CCND2, BZW2, PTPN11, TSEN15, VDAC1, IGLL5, PSMD8, FAM120A, RPL4, EIF4A1, C11orf98, EIF4G2, GTF2I, COX5A, PSMD13, INTS2, PSAT1, AEN, PSMC3, PRDX1, CLUH, P2RY8, FARSB, EIF3I

Gene set: Cholesterol Il-10 Geranylgeranyl Pyrophosphate GSE150245 1
Study: GSE150245
